Organism: Homo sapiens
Source: Enrichr library L1000 Kinase and GPCR Perturbations
Set type: genes differentially expressed after knockdown, knockout, mutation or overexpression of the named gene
Resource: https://clue.io/

Up-regulated or higher (300):
ABCC10, ACAD10, ACTA2, ADAM7, ADCY8, AGFG1, AGL, AKAP5, AKAP8L, ALDOAP2, ANKS1B, AP4E1, APBA3, AQR, ARB2A, ARK2N, ARMCX4, ASCL2, ASPHD1, ATG7, ATP2B3, ATP5F1D, ATR, ATRX, ATXN7L1,
AUP1, BAD, BAZ2A, BAZ2B, BTG4, C14orf93, CATSPERB, CBLB, CCDC57, CD14, CD7, CD79A, CDKL2, CEACAM4, CEBPG, CEP152, CFAP410, CHD3, CHIA, CHMP2A, CMKLR2, CNOT8, COLQ, COQ4, COX5B,
CPLX2, CPM, CRYBA2, CRYZL1, CSRNP3, CST2, CT62, CTSF, CTSZ, CUEDC2, CUTA, CYLC1, DAD1, DBH, DDX4, DHDDS, DLG4, DLX4, DNAJC4, DPF3, DPY19L1P1, DTNA, DTX2, E2F2, EDEM2,
EHMT2, EIF2B4, EMC7, EPB41L4A, EPN2, ERC1, ERCC2, ESRRA, EXOSC5, F2, FABP2, FAM120C, FAM186A, FAM53B, FARS2, FASTKD4, FLT4, FOXD2, FRS3, GABRA3, GALK2, GATB, GCN1, GDI1, GFER,
GFOD1, GMPPA, GNAI1, GNL3LP1, GON4L, GPR37L1, GPR6, GSTM1, GTF2F2, GTF3C3, H2BC11, H2BC13, H2BC15, H2BC7, HAND2-AS1, HAPLN1, HDAC7, HLA-DMB, HLCS, HNRNPR, HNRNPUL1, HOXA6, IDS, IL11, IL21,
IL24, INTS3, JMJD7, KAT8, KBTBD11, KCNIP2, KCNV1, KDM5B, KIAA1549L, KIFC3, KLHL36, KLK15, LAMA4, LARGE1, LGALS13, LGSN, LIF, LINC02249, LOC145678, LOC257152, LOC440792, LRRC8D, MADCAM1, MAOA, MAP2K5,
MAP3K13, MAPKAPK5-AS1, MBOAT7, MED4, MEF2D, MEGF8, MKLN1, MLXIPL, MMP12, MMP3, MNDA, MROH9, MRPL58, MSRA, MTERF1, MTMR1, MTNR1A, MZF1, NABP2, NCLN, NDUFB7, NDUFV1, NEURL1, NEUROD6, NIPAL2,
NMT2, NOX3, NPDC1, NUP133, OGFOD3, OR1F2P, OR2J2, OR7A5, P2RX2, PAK5, PAN2, PARD3, PATZ1, PBOV1, PBX2, PCDHB6, PDC, PDCD1, PDZRN4, PHF7, PHIP, PILRA, PIN1, PKD2L2, PNKP,
POU2F1, PPFIBP2, PPIAL4A, PRB3, PRDM13, PRG4, PRKAG2, PRPS1L1, PSG9, PTPN12, PTPRN, PVT1, QARS, R3HDM1, RAB3GAP1, RAB3IL1, RBM34, RBM6, RCAN1, REG1CP, RFC1, RGS12, RGS20, RIN3, RIOK3,
ROS1, RPA4, RPAIN, RPAP1, RPS23, RREB1, RRS1, RTL8C, RTN3, SBNO2, SEMA4F, SGTA, SHOX, SIL1, SIRT5, SLC12A9, SLC18A3, SLC26A2, SLC38A12, SLC5A4, SLC67A2, SLC68A1, SMARCD1, SMOX, SNRNP200,
SNTG2, SORBS1, SPACA1, SPAG11B, SPN, SPTBN5, SSX7, STAMBPL1, SUCLG1, SULT1E1, SUSD6, SYK, SYN3, TBC1D19, TET3, TLE6, TMED2, TMEM160, TMEM223, TMEM45A, TMPRSS11D, TNFRSF25, TPK1, TRAPPC2, TRIM5,
TRIP6, TSFM, TTC21B, TTTY2, TUBGCP5, UFM1, UFSP2, UNC5C, UQCRC1, UTP14A, VEZT, VPS33A, VPS45, VWA1, WDR25, WSCD2, YIF1B, ZBTB39, ZBTB7B, ZFP2, ZIC4, ZNF286A, ZNF343, ZNF460, ZNF473

Down-regulated or lower (300):
ACAT2, ACKR5, ACSL6, ACTR8, ADD2, ADGRA2, ADI1, AFF1, AGO2, AGRP, AHDC1, ANAPC2, ANGEL2, ANKRD36BP2, APOBEC3B, ARFIP2, ARHGEF26, ARSF, ASIP, ATAD2B, ATG10, ATP1B1, AVPR2, B9D1, BCO1,
BLZF1, BMPR1A, BMS1, C5orf15, CASKIN2, CCL5, CCS, CD3E, CD83, CDC25B, CDK19, CDKN1C, CEACAM3, CEMIP2, CEP162, CERT1, CFAP74, CGGBP1, CHAD, CHRNA10, CHRNE, CHST8, CIDEA, CLN6, CLOCK,
CLUHP3, CNTLN, COPZ1, CRISP1, CRLF2, CSTF2, CTAGE9, CTNNA3, CTNNBIP1, CYP19A1, CYP7B1, DEFB126, DNAJB1, DOCK10, DRC4, DTNB, E2F1, ECPAS, EDAR, EEF1B2, EFR3B, EIF5, EMILIN1, ENOPH1, ERBB3,
ERICH1, FAM13A, FASLG, FBXL18, FBXL6, FCGR1A, FGF8, FOS, FOXN2, FSCN3, FZD8, GABARAPL2, GABRG3, GDF2, GLRA2, GPC4, GPX5, GRIN2D, GSAP, GSN-AS1, GSTK1, GSTT4, H2AX, HBQ1, HDAC11,
HGH1, HIP1R, HLA-DOA, HTR1E, HYMAI, ICA1, ICAM1, IFI35, IKBKE, IL6R, INPP5E, INPP5J, INSL3, IRF4, ITGAM, IZUMO4, JADE3, JRK, KANSL3, KCNC4, KIF25, KLF8, KMT2A, KPNA1, KRT2,
KRT32, KRT35, KRT38, KRT76, KRT85, LARP1, LAS1L, LENEP, LINC01711, LMX1B, LOC729799, LORICRIN, LPAL2, LPAR2, LSR, LY6G6C, MAP7, MEGF6, MELTF, MOSPD2, MPC2, MPL, MSRB1, MTO1, MUC8,
MYH13, NAA11, NBPF10, NCR2, NDUFA2, NFKB2, NOL10, NPC2, NPY4R, OBP2A, ODAD2, OGDH, OR1F1, OR52A1, OR5I1, OXCT1, P4HB, PAPPA2, PCDHB13, PEX14, PGLYRP4, PIGH, PIH1D1, PIWIL2, PKD2L1,
PKDREJ, PKIG, PLA2G5, PLAC4, PLEKHM2, PNP, POLD3, POLR2J4, POM121L9P, POPDC2, POU6F1, PPP1R2, PPP4R2, PRAMEF11, PRDM16, PRR34, PSMA2, PSMB1, PSPN, PTGER3, PTGIR, PTGIS, PTP4A2, R3HDM4, RAB40B,
RAC1, RAP1A, RAPGEF1, RBBP7, RCVRN, RDH16, REL, RGS17, RHOD, RHPN1-AS1, RIBC2, RMI1, RORB, RPL10, RPL13, RPL29, RPL34, RPS15A, RPS16, RPS3, RPS3A, RPS6, RRH, RYBP, S100PBP,
SCAND2P, SCARA3, SCGB1A1, SCIN, SDK2, SEC24D, SEMA3B, SENP5, SEPTIN6, SF3B1, SFTPC, SH2D3C, SIGLEC5, SIKE1, SLC25A20, SLC66A3, SMAP1, SMG6, SNRNP25, SOAT2, SPAG7, ST3GAL2, STATH, SYNC, SYNGR1,
TCP10L3, TEDC2, TEX10, TIMM8A, TINAGL1, TLX1, TM2D1, TMED5, TMEM14A, TMEM165, TMEM43, TMEM63A, TMEM80, TNF, TNFRSF11B, TNK1, TRAF2, TRAF6, TRIM52, TRPA1, TRPM3, TSPAN15, TSSK1B, TUBB1, TULP1,
UBB, UBE2A, UBE2N, UEVLD, ULK4, UTP25, VN1R1, VRK3, WNT16, XPNPEP1, XRCC3, YIPF6, ZBTB7C, ZDHHC6, ZFHX2, ZMYM4, ZNF117, ZNF202, ZNF22, ZNF324, ZNF41, ZNF43, ZNF79, ZNF821, ZSWIM1

Gene list: CLK1 knockdown 96h HT29
